Organism: Homo sapiens
Source: Harmonizome dataset NIBR DRUG-seq U2OS MoA Box Gene Expression Profiles
Set type: drug perturbation
Association: gene-drug perturbation associations by differential expression of gene following drug perturbation
Measurement: gene expression by RNA-seq

Decreased expression (5):
- TRMT5 (tRNA methyltransferase 5)
- IGF2BP2 (insulin like growth factor 2 mRNA binding protein 2)
- DGKZ (diacylglycerol kinase zeta)
- NBEAL2 (neurobeachin like 2)
- WDR59 (WD repeat domain 59)

Gene set: AF-30-GH67_0.01uM
Dose=0.01uM, 7-(3,5-Dimethyl-4-isoxazolyl)-8-(methyloxy)-1-[(1R)-1-(2-pyridinyl)ethyl]-1,3-dihydro-2H-imidazo[4,5-c]quinolin-2-one, BRD4 gene inhibitor;BRD2/3/4/T BET familiy inhibitor targeting BRD4 (Novartis, 52912189)
Link: https://pubchem.ncbi.nlm.nih.gov/compound/52912189
